Compound: metaraminol
Species: Homo sapiens
Database: DSigDB
Evidence: expression signature from Connectivity Map microarrays

Down in MCF7 cells (1):
ANP32A

Up in MCF7 cells (1):
CACNA1A

Down in PC3 cells (3):
ADRB2, GBX2, SERPINE1

Up in PC3 cells (9):
CD55, CSGALNACT1, DMBT1, DUSP1, IL11, ISG20, PTGES, SMOX, STC1
